psoriasis DOID-8893 human GSE26952 sample 982
Homo sapiens, Enrichr library Disease Perturbations from GEO

Study: GSE26952
Set type: genes differentially expressed in disease samples or models against controls
Resource: http://www.ncbi.nlm.nih.gov/geo/

Up-regulated or higher (285):
PPP1R14A, ISM2, PFDN2, LSM2, EEIG1, COX6C, GGCT, C12orf57, PLCB4, ZNF750, CYP11B2, HIBCH, SF3B5, UBA52, H2AC18, MYL6B, TMEM258, S100A9, MARF1, PRICKLE4, RDH12, CSE1L, CDHR1, CUL5, PSMD9,
MGST3, RNASEH2C, AKR1B10, KRT6A, ZNF451, ACTL6B, OR51A7, PCCA, SSR4, EBPL, OXT, PLP1, EIF2B2, TNNT1, TYR, HMGCS2, ATP6V1G2, ALKBH7, ANGPTL2, QPCT, AAK1, IGFBP7, IFI27L2, CSTA, NMU,
BCL3, CD63, ZNG1C, ANXA5, YBX2, COX5B, RPL23, RPS25, ADIRF, ISOC2, NDUFS4, SLC47A2, KLHDC8B, TSLIG1, NDUFA9, UQCRH, PCID2, ADM, GRPEL1, COX7A2, ADRA2C, MT1G, SNRPG, LRRC43, ATP5ME,
AQP3, BDH2, S100A2, FAM89A, PPIL3, ITGAE, KCNMB4, ATP5MJ, CHI3L1, NDUFS5, NDUFV3, TRAPPC4, MRPL40, H3-3A, TMEM80, KNG1, KRT16, TP53AIP1, TATDN1, CTTNBP2, CETN2, SDHAF4, TMEM256, DPP4, TYMP,
RPL26, H2BC12, RPS6KB2, RPS16, OCIAD2, TNFRSF10A, S100A8, MGST2, ZNF511, RETREG2, NUCB2, ZNF625, COX8A, BNIP3, MT2A, ANTKMT, POLR2K, CLCA4, C19orf33, PALMD, RPL36AL, HIGD2A, DSG2, RPL37, ACAA1,
HLA-DRB5, BIK, RPS23, LSM5, DCT, MACO1, POLR2J, PCDH18, SLC6A13, HBB, HIKESHI, SEM1, ASMTL, ZDHHC1, C11orf96, MRPL41, M6PR, NDUFB7, BIRC5, INHBC, DGCR6L, LSM3, RABAC1, SELENOT, COX17,
MT1X, APOD, NDUFA11, CD52, NOP10, MAP7D1, DNAJC15, PRXL2A, MT1M, NDUFB4, IFI27, EIF3K, FSIP2, H4C3, RPS7, RAB31, ODC1, TYRP1, DAO, CACNG8, DDT, ANKRD9, HLA-B, CYTH2, ZNHIT1,
MT1H, ARL3, HAUS1, ATP6V1E1, OTOG, NDUFA1, SAMD8, TXNDC17, FGGY, RPL30, SPON2, TPRKB, DEFA1, VIM, C11ORF48, VDAC2, H1-2, RPL21, GIPC1, MRPS24, NME2, SLPI, BLVRB, THOC3, NOD2,
RPL14, HSBP1, TIMM8B, LSM11, CYB561A3, KRT6C, CARD10, RPS15, LTV1, NUDT5, CARD19, SACK1F, SPRR1B, DTD1, ACO2, NAA38, RPS20, NDUFB1, UQCRQ, NUTM2F, NDUFB6, TRMT10C, RPL37A, TRIB2, NET1,
STX8, CCN2, RPS17, ZNF593, RPS27, NDUFA7, RPA3, TNF, ISCU, COL15A1, SPRR1A, UQCR10, DNTTIP2, RPL36A, ZNF213, RPS27A, TPPP3, MRPL27, ZBED8, RPS27L, MAD2L2, S100A7, NDUFAF4, DAD1, PSMB10,
MCEE, DPH5, WDTC1, CUEDC2, APCDD1, UGT1A8, LTBP3, PEX6, LAPTM4B, MLANA, SLIRP, GAS2L1, FCER1A, RPL27A, AKR1C1, CCL27, AGR3, MBTPS1, TNFRSF12A, ZNF546, ATP5F1E, EXOSC7, COX7B, IFITM1, SLC25A5,
CCT5, UQCRC2, MRPL58, ALDH3A1, RPS29, ALDH7A1, COA4, CNTNAP3, PMEL, PFDN5

Down-regulated or lower (315):
ACKR3, ACTR2, ADNP2, AGO2, AK4, ALG1L1P, ALKBH5, ALOX5, ANKRD35, ANXA11, APP, ARHGAP17, ARRDC4, ASPRV1, AZGP1, BHLHE40, BIRC3, BLMH, BMPR2, BNIP3L, BRPF3, BTC, BTG1, C1orf74, CA13,
CADM1, CASP14, CCDC120, CCDC3, CCL20, CCL22, CCRL2, CD207, CD55, CD83, CDK9, CFL1, CHAD, CHIC2, CITED2, CNFN, CNKSR1, CPEB4, CRCT1, CRTAP, CRYAB, CST6, CXCL16, CXCL8, CYP4F22,
DDR2, DDX17, DDX3Y, DENND2D, DHCR24, DHRS1, DNAJA1, DNAJB1, DNAJB4, DSG1, E2F2, EEF1AKMT3, EFNB2, EIF1AY, EIF5A, ELL3, ELMOD1, EML2, EML4, ENTR1, ETV6, EXPH5, F3, F8A1, FABP7,
FAM110A, FBXO42, FCGBP, FERMT1, FLG, FLRT3, FNBP1, FOS, FRMD6, FUS, G0S2, GAL3ST4, GATAD2A, GATD1, GATM, GGT7, GIGYF1, GMNN, GNAI2, GNAT2, GNB4, GNG12, GPR137B, GPRIN2, GSK3B,
GSTM1, GSTT1, GTPBP10, H2AX, HAS1, HES1, HLA-DMA, HLA-DPB1, HLA-DQA1, HLA-DRB1, HLA-DRB3, HLA-DRB4, HNRNPA2B1, HNRNPH1, HNRNPU, HSF4, HSP90AA1, HSP90B1, HSPA1A, HSPA1B, HSPB1, HSPH1, ID4, IER3, IL20RA,
IL20RB, IL33, INSIG1, INTS6, IP6K3, IPO7, IRF1, ITGB5, ITPKC, ITPR3, ITPRID2, JOSD1, KDM5C, KDM5D, KLF10, KLK1, KLK7, KRT10, KRT23, KRT6B, KRT77, LCE1A, LCE1B, LCE1C, LCE1D,
LCE1F, LCE2B, LCE2C, LCE2D, LCE4A, LDAF1, LDLRAD3, LIMS1, LMAN2L, LMTK3, LORICRIN, LPIN1, LYPD5, LYPLA1, MAP3K5, MAP3K8, MBNL1, MEPCE, MIB1, MIER1, MLEC, MMP9, MT4, MYC, MYEOV,
NBPF15, NDFIP2, NELL2, NEU1, NFIC, NFKB1, NFKBIA, NFKBIZ, NIBAN2, NKPD1, NPIPA1, NR1D1, NUAK1, NUFIP2, NUP62, OGT, OR52B6, ORMDL1, OSBP, OTOS, P2RY14, PA2G4, PABPN1, PDIA3, PITPNA,
PKN2, PKP3, PLCH2, PLEKHA1, PMAIP1, POF1B, POSTN, POU2F1, PPP1R15A, PPP2R3C, PPP2R5E, PPP3R1, PPTC7, PRKAR1A, PRMT9, PRRC1, PRSS8, PSMC4, PTER, PTHLH, PUS7, RAB12, RALBP1, RASL11A, RBM12,
RGS1, RHOB, RHOV, RPN2, RPS4Y1, RRBP1, RXYLT1, RYBP, SAFB, SBSN, SCEL, SEMA4A, SERBP1, SERPINA12, SERPINB2, SERPINB7, SF1, SH3KBP1, SIK3, SIPA1L1, SKIC3, SLC10A6, SLC25A35, SLC35D4, SLC35F5,
SNAI2, SNAPC4, SP1, SPIN1, SPTAN1, SQLE, SRRM1, SRSF11, SRSF5, SVIL, TAF15, TAF4, TAF4B, TAS2R45, TASOR2, TBC1D4, TBL1XR1, TBX21, TCF7, TECR, TEF, TIPARP, TLE1, TMSB4Y, TMTC3,
TNFAIP3, TNFRSF19, TRAF1, TRAPPC8, TRIM4, TSC22D1, TSC22D2, TTC14, TTC17, TTPAL, TXNIP, UBE2H, UBQLN2, UGCG, ULK1, UPK1A, USF1, VAMP3, VAV3, VEZT, VSIG10L, WDR41, WDR6, WEE1, WNT3,
YY1, ZBTB40, ZFAND5, ZFC3H1, ZFP3, ZFP36, ZKSCAN1, ZNF148, ZNF300, ZNF331, ZNF529, ZNF83, ZNHIT6, ZRANB1, ZSCAN18
